Gene list: Altretamine-40 mg/kg in Corn Oil-Rat-Liver-5d
Species: Rattus norvegicus
Database: Enrichr library DrugMatrix
Set type: genes differentially expressed in rat or human cells and tissues after a compound
Resource: https://ntp.niehs.nih.gov/drugmatrix/

Up-regulated or higher (330):
Hadh, Mif, Sft2d1, Alad, Psmb3, Atp5f1d, Mgmt, Lamtor2, C5l1, Hsd17b10, Atp5f1c, Erp29, Nedd8, Pdcd2, Ndufb7, Slc22a1, Cyp2c22, Exosc4, Mat2b, Prdx1, Med21, Mbl1, Lamtor1, Tmt1a, Rbis,
Rpl32, C1qa, Rbp1, Aadac, Psma6, Psmd6, Pfdn1, Cyp2c11, Mrps11, Tmem208, Isca2, Ibsp, Ccl22, Mrps7, Gchfr, Ninj1, Acaa2, Msrb1, Pop5, Snrpb, Gsta2, Decr1, Ndufa5, Ubxn6, Auh,
Mcee, Acyp1, Fabp2, Adh4, Cpeb4, Rps17, Luc7l2, Carhsp1, Inmt, SULT1C1, Dram2, Klkb1, Cd53, Dcxr, Cdc50a, Rdh16, Farsb, Popdc2, Cops9, Apoa1, Mrpl30, Pcbp1, Pet100, Selenbp1, Pccb,
Timm21, Ppa1, Vps29, Rarres2, Khk, Depp1, Skic8, Mrps23, Timm17b, Lrp1, Nubp1, Cyp4f6, Mpc1, Acsm2, Cd74, Erlin1, Ciao2a, Amacr, Pdcd6ip, Ccl6, Mrpl32, Mrpl41, Tmem183a, Yipf1, Cyp1a2,
Sdf2l1, Cdh17, Upb1, Gnpnat1, Sult1a1, Rpl35a, Tmem135, Hprt1, Park7, Tmem53, Slc66a2, Txn1, Pbld1, Commd6, Tnf, Hhex, Bag6, Cct2, Pfdn5, Mtx2, Cmbl, Ugt2b15, Lrrc42, Fam162a, Unc50,
Rps10, Cbr4, Mrpl16, Rdh5, Grpel1, Sorbs1, Atp5f1a, Prelid1, Pef1, Mdh2, Apoe, Oplah, Spp2, Trappc6a, Cyp3a18, Selenof, Vmp1, LOC685548, Akr7a3, Nr1h3, Emc3, Ppdpf, Psme2, Mcrip2, Nme2,
Insig2, Arpc1a, Icam1, Ldhal1, Baat, Naxd, Uxt, Wfdc2, Psmd3, Lage3, Rnase4, Tnfsf12, Usf2, Cope, Ndufb11, Serpina10, As3mt, Banf1, Serpina3c, Rexo2, Pnpt1, Cth, Mrpl42, Pacc1, HSD3B,
C18h18orf32, Churc1, Serpina3n, Gadd45gip1, Ndufs2, Dnaja2, Calm3, Nptxr, Psmb4, Mrps33, Smad5, Tyrobp, St3gal6, Gch1, Akap4, Gnmt, Acp3, Mat1a, Sub1, Cib1, Eef1b2, Rpl23, Lamtor4, Slc22a18, Pemt,
Eif2s2, Ndufb8, Pold4, Crb3, Prdx4, Sult1e1, Enpep, Anapc11, Yrdc, Glyatl2, Ugp2, Aadat, Psmd13, Sele, Nipsnap1, Higd2a, Bkgd, Psmb7, Clpx, Tars1, Acadm, Dusp11, Dph3, Timm10, Chpt1,
Apoa2, Esd, Rnf128, Cox14, Stmp1, Grhpr, Rbks, Tmem205, Cyp2c6, Bsg, Mrps30, Tbca, Zfand6, Slc22a7, Atp6v1f, Mrps25, Tmem14c, Fetub, Cdo1, Gck, Fkbp11, Echdc2, Ppp1ca, Cyb5a, Nrep,
Uqcrh, Rpl39, Selenoh, Atp5mc1, Rnls, Fabp1, Proc, Tpt1, Map2k5, Asgr2, Pgcka1, Ran, Usp18, Tmem50a, Sar1b, Pabir1, Usp5, Gprc5c, Nudt14, Akr1a1, C2, Atp6v0b, Tgoln2, Hacl1, Cyp51,
Slc19a2, Ppie, Srd5a2, Psme1, Txndc15, Mrpl17, Cox7a2l, Orm1, Mrpl15, Nudt7, Tagln2, Comp, Uqcc2, Ldha, Gmppa, Uqcrc2, Ndufb5, Psmb10, Gpr176, Cstb, Ndufa3, Rps20, RGD1565157, Serf2, Amfr,
Chmp5, Lurap1l, Kgd4, Glul, Glrx3, Ubl3, Hspe1, Nme1, Psmb9, Tmem256, Pc, F10, Fbxo9, RGD1561181, Mag, Gsta3, Cyp3a23-3a1, Bcl7b, Tmem223, Cpt1a, Ang, Stt3b, Ugdh, Rab11a, Bola3,
Oas1k, Hikeshi, Mrpl53, Pex5, Ephx2

Down-regulated or lower (270):
Abcc2, Abcc6, Abi1, Acaa1b, Acadl, Acads, Acadvl, Acly, Acox1, Acp2, Acsl1, Acsl4, Adh1c, Adipor2, Adora3, Adtrp, Agxt2, Ahcy, Akr1c14, Akr1c3, Akr1d1, Alas2, Alb, Alcam, Aldh3a2,
Apcs, Apoc1, Asgr1, Asic3, Tat, Atf3, Atp2b1, Atp5mc2, Atp5mc3, Avpr1a, Azgp1, Bri3, Bzw1, C17h6orf62-ps1, C3, C4bpa, C4bpb, C9, Ca3, Cad, Canx, Cavin3, Ccdc47, Cd302, Cdip1,
Cfi, Cldn3, Clp1, Clu, Coa5, Comt, Cp, Cpb2, Cpn1, Cpq, Creg1, Crot, Csad, Csde1, Csrp1, Ctsc, Ctsh, Cxcl12, Cyp2e1, Cyp7a1, Dars1, Ddc, Ddx24, Ddx6, Dgat2,
Dhtkd1, Dmgdh, Uox, Dpp4, Dpys, Dstn, Dus1l, Ebp, Echs1, Ehhadh, Emc10, Ephx1, Etf1, Ethe1, Fads1, Fah, Fasn, Fbp1, Fbxw5, Fgb, Fmo3, Fth1, Furin, G0s2, G6pc1,
Gamt, Gbe1, Gc, Ghdc, Gjb1, Glod5, Gne, Gstm1, Gucy1b2, Haao, Hal, Hao2, Herpud1, Hmgn1, Hnrnpa1, Hnrnpm, Hp, Hrg, Hsd17b2, Hsd17b6, Hspa5, Hspa8, Ier2, Inhbe, Itih3,
Itih4, Jtb, Katnbl1, Kctd6, Klf9, Lamp1, Lamp2, Lcat, Lman1, LOC100125365, Maob, Mgat2, Mgat4b, Mgst1, Mlycd, Mpnd, Mpp1, Mrfap1, Msmo1, Mtarc1, Mtarc2, Mtch2, Myd88, Myh9, Napa,
Ndufb10, Nit1, Npm1, Nsdhl, Nsun2, Nt5e, Nupr1, Osgin1, P4hb, Pah, Pck1, Pdia3, Pdia4, Pex13, Pgap6, Pgk1, Pgrmc1, Phb2, Pigr, Pitpnb, Plcg1, Plg, Plk2, Plpp3, Pmpca,
Polg2, Pon1, Ppp1r3c, Ppp2r1b, Prg2, Prodh2, Prph, Psma5, Psmc2, Psmd2, Psmg1, Pttg1ip, Puf60, Pyroxd2, Rab29, Rack1, Rbbp7, Rbm8a, Reln, Rida, Rnf10, Rnf130, Rpl10, Rpl10a, Rpl12,
Rpl6, Rpp14, Rps15, Rps19, Rps6, Rpsa, Rrp7a, S100a9, Sars1, Sc5d, Scp2, Sdcbp, Secisbp2l, Selenop, Selenow, Serp1, Serpind1, Serping1, Shmt2, Sigmar1, Slc10a1, Slc25a10, Slc25a20, Slc25a3, Slc26a8,
Slc27a2, Slc37a4, Slc38a3, Slc6a13, Slco1a1, Slco2b1, Smpd1, Snw1, Snx5, Sod1, Sparc, Spcs3, Sptbn1, Srd5a1, Srsf11, Stac3, Stat3, Stmn1, Sult2a1, Sypl1, Tacr1, Tcp1, Tfrc, Timm13, Tln2,
Tmbim6, Tmed10, Tmed2, Tmed7, Tmed9, Tollip, Tram1, Tsc22d1, Tst, Tubb4b, Ubqln1, Use1, Uso1, Vdac2, Vps51, Vtn, Wbp1l, Wbp2, Xpo7, Zfp36l1
